Gene list: DASB
Species: Homo sapiens
Database: Enrichr library LINCS L1000 Chem Pert Consensus Sigs
Set type: genes differentially expressed after treatment with a drug or compound
Resource: https://maayanlab.cloud/sigcom-lincs/#/Download

Up-regulated or higher (247):
ABCA5, ABCC3, ABCC4, ABCD3, ABCG1, ADAM28, ADAM8, ADD1, ADH5, AEBP1, AGT, AHI1, AKR1C1, AKR1C2, AKR1C3, ALDH1A3, ALOX5AP, ANXA10, ANXA6, ANXA9, APLP2, APOC1, APOC2, APOD, APPBP2,
AQP1, AQP3, AQP4, ARAF, ARHGDIB, ASL, ASNS, ATP5ME, ATP6V0E2, ATP7A, AXL, AZU1, BAD, BCAS3, BCAT1, BCL3, BEX3, BGN, BTG2, C1R, C4BPA, CCN2, CD1A, CD44, CD93,
CEBPA, CFB, CFI, CFTR, CHI3L2, CLIC3, COL16A1, COL4A5, COPS7A, COQ8A, COX8A, CP, CPA3, CSRP1, CTNND2, CX3CR1, CXCL8, CYTL1, DCXR, DHX40, DKK1, DMBT1, DOK5, EDN1, EFEMP2,
EGR1, EI24, EIF4E2, ELN, EMP3, EPN2, ERAP1, ESRP2, FABP4, FABP5, FABP7, FCER1A, FCGBP, FEZ1, FGB, FGFR3, FGG, FXYD5, GALC, GALNT10, GATAD2A, GFAP, GMFG, GNAS, GOLGA8H,
GPATCH8, HAS1, HNRNPA0, HRAS, HS3ST1, ID1, ID4, IFITM1, IGF2BP2, IRF9, ISOC2, ITGBL1, ITIH2, ITM2A, JCHAIN, JMJD6, JUNB, KIAA0232, KLHDC2, KLK11, KPNB1, KRT2, LAGE3, LAPTM4B, LGALS1,
LGALS3BP, LILRA4, LMCD1, LMNB1, LRRC59, LTBP2, LTBP3, LYPD1, MALL, MAMLD1, MAP1B, MAP4, MAP4K4, MAZ, MCOLN1, MED13L, METRN, MGP, MLC1, MMP7, MRC2, MSX1, MT1M, MUC4, MXRA5,
MXRA7, NDNF, NDRG4, NFATC3, NFKB2, NLRP2, NME4, NOLC1, NOTCH2, NOTCH2NLA, NPEPL1, NPM3, NR4A2, NSG1, NSMF, NUCKS1, NUP85, NUP93, OGFOD3, PALMD, PDCD4, PDIA5, PDLIM1, PDZD8, PEBP1,
PGC, PLEKHB1, POLR2I, PPP1CB, PRKCQ, PRMT1, PRSS21, PTGES, PTX3, RASA1, RELB, RELN, RFNG, RGS1, RGS16, RNH1, RXRA, SCGB1A1, SCGB2A2, SCRG1, SCUBE2, SERPINA3, SERPINE2, SERPINF1, SFTPD,
SLC25A14, SLC39A4, SLC4A4, SLC75A1, SLPI, SMARCD2, SMYD3, SNAP25, SORL1, SOX9, SPRY1, SRGN, SRPX, STK10, STUB1, SUPV3L1, SYT11, TAF15, TAGLN2, TAPBP, TBCB, TBPL1, TCTN2, TFR2, TGFB1,
TGFBI, THBS1, THBS2, THBS4, TIMP3, TMT1A, TMX4, TNFSF10, TNIK, TPK1, TRIB2, TSC22D4, TSPAN3, UBE2E3, UCHL1, WDR7, WDTC1, XYLT1, ZBTB18, ZBTB20, ZFP36L2, ZIC1

Down-regulated or lower (248):
TSPAN6, RMND1, CIAO3, SAT1, UBQLN2, PLA2G7, MDFIC, NUSAP1, ADM, ANO3, ERG, TERF2, NETO2, KCNN2, ADAMDEC1, HMGB2, PAX8, TP53I3, QRSL1, P2RX5, TIMM9, NID2, GPRC5A, EAF2, IVNS1ABP,
LPIN1, CPE, EMX2, VNN1, CSRP2, IGFBP5, PIGP, NCK1, MRPS16, TCP1, F13A1, XPO7, PEG3, VPREB3, CLDN7, S100A9, EPB41L4B, HSP90AA1, SLCO4A1, DEFA6, PLS3, SINHCAF, CYFIP2, SLC16A1, PDSS2,
DSE, ITGAE, LBP, CKS2, STX7, CXCL10, ABCB1, RHCG, RPS6KA2, RGS5, TBX2, GZMK, CD9, SERPINI1, CXCL1, PALM, RAB13, MSMB, SCD, CXCL13, RPS4Y1, RRAGD, S100A12, ZDHHC11, PRKCD,
GALNT12, NDRG1, CTSS, DFFA, GCH1, S100A8, MAP2K1, FAM13A, WASF1, HMMR, SFRP1, SNX10, YWHAQ, ARID5B, BACH2, ACKR3, BCR, RTCA, INSR, DEFA5, HSPH1, TKT, PLPBP, KIAA0753, SRD5A1,
CD79B, CDC20, BLNK, ITGA6, COL11A1, MAP7, HLA-DQA1, MMP2, GBP1, TXNRD1, PLPP3, SOCS2, MERTK, EIF2AK3, SAP30, TFEC, TMEM135, MELK, RCBTB1, KRT8, CANT1, HHEX, TPD52L1, TARBP1, MRPL18,
GK, FRMD4B, MSMO1, EIF3E, TMEM176B, CCNG2, FNBP1L, PRKD3, CXCL11, CCT8, MYO5C, MKNK1, RAI14, CRKL, PDGFRL, AK4, MME, PSMD4, HSPD1, NDUFB5, CLIC4, AIM2, IDI1, B3GNT2, IDO1,
AUH, HMGB3, TPD52, MMP12, LCK, GULP1, RIDA, RAP2A, SLC1A1, LRP2, CD52, DCPH1, CD164, POLR2K, REG1A, CCL8, IGSF6, GZMA, KHDRBS3, MMP8, HSPA6, KIF23, ACAT2, XBP1, MAGEA3,
STAG3, PDGFC, SMCO4, CPS1, ADAM9, ADAT1, RDH11, HIC2, FGL2, CGA, GREM1, MFAP5, IPO13, SOCS1, ERO1A, QPCT, ARG2, AGPS, NPY, CXCL9, SLC7A7, CD46, BPHL, MICAL3, PLBD1,
MAPK1, SLC38A1, TGIF1, PSMA3, ISG20, AOC1, CD38, HMG20B, CDK1, CHST15, ENPEP, MRTFB, PDE10A, CHGB, FSD1, HILPDA, VLDLR, CTSC, AMACR, SLC27A2, TCL1A, SLC2A5, CDKN3, ACADM, CEMIP2,
ARPP19, CEP55, EFHD1, WT1, SULT1C2, TMEM123, REG3A, TXN, ARAP2, TMEM176A, MFSD12, MCTP1, CD34, RRM2, HSPA2, GRN, OLFML2A, CLDND1, ADGRE5, CHN1, SMPDL3A, MMP9, RUVBL1
